Organism: Homo sapiens
Source: Harmonizome dataset LINCS L1000 CMAP Signatures of Differentially Expressed Genes for Small Molecules
Set type: small molecule perturbation
Association: gene-small molecule associations by differential expression of gene following small molecule perturbation
Measurement: gene expression by L1000 assay

Increased expression (21):
1060P11.3, ADH1B, ARNT2, CPM, DIPK1A, DNAJA3, DPYD, EXT1, FGFR2, FKBP4, GNG11, H2AZ2, HBD, JAG1, JCHAIN, P3H2, PLA2G4A, SDC1, TFPI2, TNFSF10, VTCN1

Decreased expression (16):
CD99, CXCL8, FOLR1, HEBP2, IGHM, MBP, NEBL, PEBP1, PTBP3, RPS11, SCD, SPTBN1, TFF1, TFF3, TGFBR2, TYRP1

Gene list: BRD-K84924563_6-diazo-5-oxo-l-norleucine_PC3_24.0_h_40.0_um
